Organism: Homo sapiens
Source: Harmonizome dataset Tahoe Therapeutics Tahoe 100M Perturbation Atlas
Set type: drug perturbation
Association: gene-drug perturbation associations by differential expression of gene following drug perturbation
Measurement: gene expression by RNA-seq

Increased expression (100):
MT2A GRAMD1B TM4SF1 AKAP12 RPS12 RPL23 GBE1 RPL37A PITPNC1 TPT1 AGAP1 PLOD2 HSPA8 RPS3 ANGPTL4 RPL37 ITGA2 PDE4D FMNL2 HIVEP2 HLA-B CFLAR PM20D1 RPS21 RPS8
FLNB DOCK4 SMOC1 RPL26 RPS27A ACTG1 EXOC6B EIF3A FNDC3B ASPH ZNRF1 EPAS1 RPS2 THSD4 TRIO RPS19 ZSWIM6 RPL28 ANKRD11 BCAR3 RPS23 ATP5F1E SHANK2 RPS29 RPL9
STC1 CSNK1A1 WWOX ZEB1 NDRG1 HLA-A RPL36 SOD2 RPL11 HNRNPH1 RABGEF1 PRKN SLC25A6 PTPRM PFKFB3 MT1X NAP1L1 CTBP2 COX4I1 ATXN1 BMP6 RPL12 EIF1 AREG RFFL
RPS6 MBD5 RPL30 BASP1 RPS27 VPS13B PTPRG PPFIBP1 RAP1GAP2 MARCHF7 ROBO2 ZNF638 MAP4K4 GPHN NHS LAMA5 DOCK3 RB1CC1 RPL18 UQCRB DIP2C RPS11 ARHGAP29 IGF1R FHIT

Decreased expression (100):
TMSB10 VIM FTL GAPDH TXNRD1 IGF2 PKM FGB LDHA NQO1 POTEF PABPC1 HSPA5 TPM4 P4HB TOP2A HSP90B1 TFPI2 CXCL8 CALM1 YWHAZ EGR1 ERO1A PTMA CITED2
RPS4Y1 GPRC5A HSP90AB1 VMP1 NEGR1 AP2B1 RPL4 S100A6 PLS3 ERRFI1 TPM3 TPI1 RBPJ IGFBP4 XRCC5 SEMA3A AHR PAWR RHOA MAP1LC3B SLC38A1 PDIA3 SERF2 MATR3 SERINC3
EFNA5 TAGLN2 FGG RERE GNAS CCNL1 NPM1 HDAC9 SYNE2 TMEM123 WDR43 YWHAB GLG1 LDHB PPP3CA COPA THBS1 RBM39 LAMB1 SF3B2 ARL5B MORF4L2 CENPF BIRC3 WIPF2
CYRIB TKT SLC38A2 MIER1 IGFBP3 CYP1B1 AK1 PPP2R2A KHDRBS1 ITGB1 EIF3H KMT2E FOS ZNF207 ATP5F1A CALM2 PDE8A ANXA5 CBX5 NOLC1 PJA2 SPAG9 PRR16 CHD9 NAMPT

Set: Cysteamine (hydrochloride)_NCI-H2030
Cysteamine (hydrochloride) perturbation in NCI-H2030 cell line (Tahoe Therapeutics)
